# Cariprazine

Organism: Homo sapiens
Source: Enrichr library LINCS L1000 Chem Pert Consensus Sigs
Set type: genes differentially expressed after treatment with a drug or compound
Resource: https://maayanlab.cloud/sigcom-lincs/#/Download

Up-regulated or higher (247):
KDM3A, LGALS2, CLIC3, ZBED2, HNRNPL, GTPBP8, KPNA2, KIF14, GLUL, PRC1, PKIG, CXCL2, AKR7A2, USP48, ELOVL5, FOLR1, GREB1, AFF1, FIS1, ACTN1, ADGRA3, ZYX, LAMP3, ALOX5AP, SCD,
IL2RG, FKBP1A, CMTR1, TMEM164, PGGHG, MYB, EFNB2, TCAF1, EYA2, ANXA3, ACTA2, ZKSCAN1, PMEL, KLK11, PTTG1, DHFR, PLK2, SPEN, FGR, FSTL1, AKAP12, BST2, CAV1, VCL, SERPINB2,
LAP3, BCAS3, SLC2A10, CASP10, CXCL12, DNM1L, FGL2, KCNJ8, ATP8B1, PCLAF, ALDH1A2, RASGRP1, RNASE3, NID2, TPI1, RAD51C, METRN, CS, RAPGEF2, BRIP1, TLN1, CD14, SPRY1, OAT, NLK,
KRT14, CHSY1, ERBB4, LDHB, TNFSF10, IFI44, MAOA, HUWE1, TYMP, DCT, UBE2G2, PRDX2, FLNA, CITED2, SMC1A, CAPZB, TNFRSF11B, SPINK2, SOD2, PDE8B, HDDC2, HERC5, RBM28, SIRT3, HLTF,
MYH10, PRKAR2B, ST6GALNAC2, IFI6, CD163, SLC39A8, CNOT6, SLC6A14, DMXL2, PALLD, TIMP3, PPP3CB, MS4A6A, PPA1, SLC1A1, CKB, CXCL10, CENPF, FBXO11, FN1, MARCKSL1, EMP3, KIF20A, POSTN, C1R,
KPNB1, ASPM, GBP1, PLOD2, ATAD2, CCNG2, TPO, IDO1, RFTN1, CCDC86, CDV3, NUSAP1, SLC5A6, COG7, ACSL3, TGM2, CADM1, SOBP, AUTS2, IGSF3, IFI44L, TREM1, PUDP, SFRP1, IGF2BP3,
AGRN, RDX, TACC1, RCBTB2, CTPS1, SLC25A6, HSPA8, NRCAM, RHOBTB3, TPM4, PLAT, MEIS2, KCTD12, CDC42, DLC1, VTCN1, CCNA2, IGFBP5, ZWINT, CDA, HILPDA, SYNCRIP, MRPS16, TYMS, STS,
UBA1, YKT6, APOBEC3B, PGK1, WASL, NOTCH2, ANXA6, SSBP2, MARCKS, SLC6A8, NCAPG2, ANP32E, GYS1, LAMA4, BMP7, PRDX4, RRM2, SLC39A6, LAMB1, RASA1, CPVL, STC2, ANKRD17, SNX11, YME1L1,
OXA1L, BUB1, CASP2, PGAM1, TAF15, LAMC1, INSIG1, SON, MREG, CST3, KAZN, CANX, ENO2, TMSB15A, DLST, COG5, ARID1A, TBX2, LUM, RNASE6, SMARCA4, MYLK, DLD, ADARB1, BASP1,
DCAF16, TFPI2, PKM, CITED1, ARF3, TRMT5, F2R, PBX3, LMNB1, NRP1, CELSR2, CBX1, DNAJC9, SLC2A3, CDC42EP3, FEZ1, IVNS1ABP, RRS1, BCLAF1, GALNT12, TADA3, RAD23B

Down-regulated or lower (247):
AADAC, ABHD3, ABI1, ACAA2, ACSL5, ACVR1, ADAM28, ADCY2, ADGRG2, ADIRF, ADRA2A, AGT, AHNAK2, AKR1B10, AKR1C1, AKR1C2, AKR1C3, ALDH1A1, ALDOB, ALOX5, AMDHD2, AMIGO2, ANPEP, ANXA4, APCS,
AQP3, ARHGAP25, ARNT2, ASS1, ATP9A, AZGP1, BANP, BCAS1, BIN1, BLNK, CALCRL, CASP4, CCL20, CCP110, CD36, CD52, CD55, CDKN1A, CEACAM5, CEACAM6, CEBPB, CEMIP2, CFB, CFTR, CH25H,
CHEK2, COQ8A, COX5B, COX7A1, CPA3, CRIP2, CUTA, CXCL14, CYB5A, CYP4B1, DAXX, DDAH1, DDX3Y, DEFA5, DKK4, DLK1, DMBT1, DNAJA3, DNAJB4, DPEP1, DRAM1, DUSP3, DYNLRB1, EGR3, EIF1AY,
ELF3, ELK3, EMP2, ETNK1, ETS2, EVI2A, FA2H, FABP1, FABP4, FGF13, FGFR1, FGFR2, GAB2, GABRE, GAREM1, GATA2, GATM, GC, GDF15, GLIPR1, GNG12, GOLGA7, GPRC5B, GPX2, GREM1,
GRIA2, GSTT1, GZMK, HBB, HLA-DRA, HOPX, HPGD, HSD11B1, HSD17B2, HSPA2, HSPB8, IMPA2, INSR, ISG20, ITM2C, KCNE4, KCNS3, KDM5D, KLF2, KLRB1, KRT18, KRT20, KRT7, KRT8, LAMP1,
LDLRAD4, LDOC1, LGALS4, LIMCH1, LIMS1, LMCD1, LSM5, LYPLA1, MAFG, MFSD1, MMP7, MT1F, MT1G, MT1H, MT1M, MT1X, MTCL1, NEDD4, NELL1, NFATC1, NNMT, NOTCH1, NR3C1, NUP85, NVL,
OLFM4, PALM, PCCA, PCDH17, PCLO, PCSK6, PDE1A, PDE4D, PDK4, PHF20, PHYH, PID1, PIK3IP1, PIM1, PLAAT3, PLIN2, PLPP2, PLSCR3, POLR2I, PPARG, PRRG1, PSCA, PTCH1, PTGDS, PTGER3,
PUF60, QPCT, RAB40B, RBM34, RCAN2, REG1A, RETREG1, RND3, RPL39L, RPS4Y1, S100A10, S100P, SCGB2A2, SCNN1A, SDC1, SERPINB1, SERPINB5, SERPINI1, SH3BP4, SIK1, SLC12A2, SLC19A2, SLC20A1, SLC30A1, SLC38A1,
SLCO4A1, SMAD2, SNAP25, SPINK1, SPP1, SRD5A1, SST, ST6GAL1, STIMATE, STMN2, STN1, TACC2, TBCB, TBXA2R, TCIM, TEX10, TGFBI, TGFBR2, TGIF1, THBD, TIAM1, TM4SF1, TM4SF4, TM6SF1, TMEM176A,
TMEM204, TMT1A, TOB1, TOGARAM1, TOX3, TPD52, TPPP3, TPST2, TRAF3IP2, TRH, TRIM36, TRPS1, TSPAN8, TUBA4A, TXNDC9, UGT2B15, UGT2B28, UPP1, WASHC4, ZDHHC11, ZNF586, ZNF706
